Organism: Homo sapiens
Source: Enrichr library LINCS L1000 Chem Pert
Set type: genes differentially expressed after treatment with a drug or compound
Resource: https://clue.io/

Up-regulated or higher (26):
- ABHD2 (abhydrolase domain containing 2, acylglycerol lipase)
- AHNAK (AHNAK nucleoprotein)
- AP3S2 (adaptor related protein complex 3 subunit sigma 2)
- APEH (acylaminoacyl-peptide hydrolase)
- ATP6V1E1 (ATPase H+ transporting V1 subunit E1)
- BIRC5 (baculoviral IAP repeat containing 5)
- CA14 (carbonic anhydrase 14)
- CD86 (CD86 molecule)
- CEP104 (centrosomal protein 104)
- CNPPD1 (cyclin Pas1/PHO80 domain containing 1)
- CRB1 (crumbs cell polarity complex component 1)
- DNAI2 (dynein axonemal intermediate chain 2)
- EHD1 (EH domain containing 1)
- GNL3L (G protein nucleolar 3 like)
- GOSR1 (golgi SNAP receptor complex member 1)
- GRTP1 (growth hormone regulated TBC protein 1)
- HOXA11 (homeobox A11)
- KCNJ12 (potassium inwardly rectifying channel subfamily J member 12)
- LAMB4 (laminin subunit beta 4)
- NOS3 (nitric oxide synthase 3)
- PAPPA2 (pappalysin 2)
- SLC26A1 (solute carrier family 26 member 1)
- SLC29A1 (solute carrier family 29 member 1 (Augustine blood group))
- SLC38A7 (solute carrier family 38 member 7)
- TLR4 (toll like receptor 4)
- TMT1A (thiol methyltransferase 1A)

Down-regulated or lower (16):
ETF1, CASP2, PYGL, MAP4K5, PNOC, ANK1, ADRB2, ASAP3, KDM4B, KCNJ16, CBX8, PCBD1, SUGCT, ZSWIM1, MAMLD1, GABBR2

Gene set: CPD001 MCF7 6H-BRD-K32501161-10.0
